# Stat1 Expressing Ly6E Vector GSE111958 1

Organism: Homo sapiens
Source: Enrichr library RNAseq Automatic GEO Signatures Human
Set type: genes differentially expressed between conditions of a GEO RNA-seq study

Up-regulated or higher (250):
LZTFL1, PI4K2B, CETN3, ZDHHC2, SASS6, LMBRD2, PM20D2, DONSON, ARL6IP5, RP11-34P1.2, ARL17A, EEIG2, CD46, MT-CO2, FST, MRPS31, NPC2, CD47, TLCD4, UACA, SNRPGP2, MTRNR2L1, NPL, OGFRL1, TMEM161B,
SDR39U1, CDC25C, CCNL1, RNPC3, LHX9, CCDC14, NAT1, ORMDL1, ATAD2, UBXN4, B2M, INTS8, SAMD9, ITGB3BP, CYBRD1, SRGAP2C, TRAPPC13, ARHGEF28, RP4-734P14.4, RPL23AP24, WBP4, PABIR2, LEPR, FAM111B, PLA2G4C,
GDF9, MTND1P23, TBK1, SLC66A3, CLIC4, GCC2, TMOD1, ZNF700, ECT2, NEK2, GXYLT1, DTWD1, PREPL, MT-CO1, POLK, CHURC1, PSIP1, MTRNR2L12, RP11-466H18.1, MMUT, GAD1, S100A10, XRCC6P2, ZNF763, TIA1,
SMC4, NUCB2, CRY1, CFL2, SEC61G, ELAVL2, DNAH6, CISD1, RP11-3J10.7, SCML1, SSX2IP, IFIT3, COX11, GNRH1, TMED7-TICAM2, RFK, ANXA1, FAM107B, SGO2, MSH2, MAL2, ANKRD13C, MICU2, TTC14, MT-ND3,
NDFIP2, MT-ND4, NUF2, CAV2, SEPTIN10, ZUP1, HCG27, TMEFF2, HPF1, CCDC90B, CEBPZOS, RPL7P11, PARPBP, MT-ND1, ARHGAP29, ZNF823, ZRANB2, NCAPG, LUC7L3, CAVIN2, OSBPL3, FOXE1, MTRF1, MBD4, CTSC,
MRPL33, RP11-215A21.2, LYPD6, BMAL2, PEX1, ABRAXAS2, N4BP2L1, PNISR, PMAIP1, EFHC1, RCN1, SDCCAG8, ABCC4, ATP5F1E, TMEM170B, PHF10, PCMTD1, RP11-543B16.1, MACROD2, RP11-577H5.1, DNAJB14, SUZ12, CREBZF, CEP57, SRSF11,
MYEF2, XRCC2, ZNF302, FGFR1OP2, RALGPS2, RPS6KA5, XRCC4, ZGRF1, C10orf88, ZNF83, NACA, KRT34, CCDC82, JRKL, RP11-641D5.1, BTF3, TAF1D, ARGLU1, MTRNR2L8, CBX3, MTND2P28, PIBF1, SCRN3, RP11-681N23.1, STX3,
NPHP3-ACAD11, ORC3, CCNYL1, GABRE, IPMK, PGRMC1, FBXL7, ERP44, RTN3, CH17-64J14.4, LIFR, GNAI1, ARL6IP1, RP11-488L18.4, TP53TG3D, LPAR1, ARL2-SNX15, ARHGEF39, ME1, RP11-314A20.1, HEXB, RPL3P4, DZIP3, ASPH, CACYBP,
MFF, RPS15A, NABP1, ATF1, MCL1, RUMY4, LY6E, NPIPA1, RAD51AP1, FILIP1L, MOSPD2, MRS2, RMI1, RP4-777O23.3, ITGAE, TNFRSF9, HMGB1P5, SREK1, GKAP1, HERC4, IL7R, SMIM11, FAM111A, ZNF606, MT-ND4L,
GIN1, TRIM22, CH17-264B6.3, SRR, MTRNR2L4, AC013470.6, CITED2, BCHE, PAXBP1, MTRF1L, PCGF5, SLC25A40, ZNF92, RP11-1012A1.7, NDUFB1, OARD1, RPL17P22, STOM, MTRNR2L6, PSG8, CRBN, CDK1, ZNF25, TSPAN13, SERPINB1

Down-regulated or lower (250):
AAMP, AAR2, ABC13-48559800H2.1, ABL1, ACLY, ACO2, ACTN1, ACY1, ADAMTS16, ADCY9, ALDOA, ALYREF, AMBRA1, ANKRD52, APEH, ARFGAP2, ARHGAP1, ARHGAP31, ARHGEF11, ATN1, ATP6V0D1, ATXN7L3, BAP1, BCR, BET1L,
BGN, BIN1, BRPF1, CAD, CAPG, CARM1, CCAR2, CDR2L, CENPB, CFL1, CH17-264B6.4, CLN6, CNN2, CNOT12, COL1A1, COL27A1, COL5A1, CREB3L1, CSF1R, CTD-2369P2.12, CTSA, DAB2IP, DAG1, DCTN1, DCXR,
DDOST, DDX19A, DGCR2, DHCR7, DHX38, DLG5, DOLPP1, EIF3CL, EIF3K, EIF4A1P10, EIF4G1, EIF5A, EIF5AL1, EIF6, EPHB2, ERBB2, EVC, EXTL3, FHL2, FLG, FLNB, FOSL1, FRMD8, GALNS, GBA1,
GCN1, GEMIN4, GFUS, GNA12, GNAI2, GNAS, GPI, GPR108, GPRC5C, GPS2, GRWD1, GSK3A, GTF2IRD1, GTF3C5, GTPBP1, HCFC1, HDAC7, HS6ST1, HYOU1, IFRD2, IGF1R, INTS11, ITGA11, ITPK1, ITPR3,
KDELR1, KIF1C, KLC2, LOXL2, LRP1, MACROH2A2, MAD2L2, MAP2K3, MCRS1, MED24, MFN2, MINDY4, MRTFA, MYBL2, MYH9, MYO18A, NACC1, NADK, NAPA, NDST1, NECTIN1, NFE2L1, NFIC, NPIPB3, NT5DC2,
NUDC, NUDCD3, NXN, OTUB1, P4HB, PALM2AKAP2, PCIF1, PDGFRB, PDLIM7, PFAS, PHB1, PHB2, PHGDH, PIGS, PIGT, PKIG, PLBD2, PLCG1, PLD2, PLOD1, PLTP, PLXNA1, POLR1A, POLR1G, POLR2A,
POLR3H, PPP2R1A, PPRC1, PRMT1, PRMT2IP, PSKH1, PSMA7, PSMB3, PSMB4, PTK7, PTPRF, PYGB, QSOX2, RAB5C, RCC2, RFXANK, RHOBTB2, RNF31, RP11-1035H13.3, RP11-206L10.2, RP11-231C18.3, RP11-2C24.9, RP11-544O24.2, RPAP1, RPL18,
RPL28, RPL3, RPLP0, RPS10, RPS19, RPS5, RRBP1, RRP1, RTL6, SCARB1, SCYL1, SEC13, SEC16A, SELENON, SENP3-EIF4A1, SHMT2, SIRPA, SKI, SLC1A5, SLC27A4, SLC2A1, SLC35A4, SLC6A8, SLC7A1, SLC7A5,
SLC9A1, SLIT3, SMARCA4, SMARCB1, SMIM11B, SMPD4, SNRNP200, SNX15, SORCS2, SSU72, SUPT5H, SYMPK, SZRD1, SZT2, TBC1D16, TCOF1, TECRP1, TGFBI, TIGIT, TLN1, TM9SF4, TMED9, TMEM201, TMEM214, TMEM222,
TNC, TNS1, TRAF7, TRIM28, TRMT112, TSC2, TSPAN14, TSPAN9, TUBA1B, TUBA1C, TUBB2A, TUBB2BP1, TYRO3, UBA1, UBL4A, UQCRC1, URM1, UROD, USP11, USP5, VARS1, WDR6, WDR83OS, XAB2, ZNF777

Study: GSE111958
